ILF2 (DataSet_02_152)
Homo sapiens, KnockTF

Method: differential expression after knockdown or knockout of a transcription factor or cofactor; direction is not given

Most changed genes, in the source's order (500):
FER1L4, PIGR, SEPTIN4, NHSL1, CPLX3, DYDC2, RRAD, DPPA4, LOC100294362, CHRNB4, OLFML2B, NKX3-1, SLC6A4, ABCA9, TTC39C, SLC6A13, RUNX1T1, DISC1, SEPTIN3, GALNT3, PRSS23, CTTNBP2, COL16A1, ZIC1, RIMS2,
CFAP299, MYRIP, ULK2, ATP6V1C2, DENND2D, SATB1, TRPM1, DUOX2, MSI1, NCAM1, LDB2, GBP1, LAMB4, CALB2, CEBPE, TFEC, CRIM1, LILRB4, RBPMS, MGAM, CHRFAM7A, KRT13, SMO, ZSCAN10, NCAN,
TNS3, SHROOM2, GPR4, FAM131C, CLCN1, PRAG1, H19, PLEKHA6, ATP13A4, BST1, TMEM63C, CNGA1, SLAMF9, DPYS, SLC5A11, REEP1, GTF2IRD2, ZNF532, MYO15A, SPOCK2, SLC13A5, ASZ1, MBP, GCKR, KLHL35,
CD79B, KCNMB4, PCNX2, CC2D2B, DNAI1, HDC, IFIT1, LOC100130950, PYROXD2, BHLHE41, ATP8A2, HEY2, RBM46, PDE1C, ALOX15, PGLYRP4, EFNA5, RTN4RL1, GRM7, ELF3, NGEF, NPY1R, UACA, TMEM125, HIF3A,
F2, TCEAL7, TRIM55, SLC22A1, TMPRSS5, TNS4, NCF4, NRIP2, GLI2, SPMAP2, ENAM, CCNJL, STAT4, SOX13, ANKRD30BL, COL3A1, GIMAP8, SLC22A13, SLC26A9, SH2D4B, TMEM221, CRYM, PI16, AHNAK2, ARHGEF37,
ANKRD35, STRC, NPHS1, SCAMP5, ALCAM, RAB43, CD84, IQCN, PRR5L, COL11A2, SLC9A7, EBF4, ZNF516, CACNG7, SH3D19, PROX1, CASQ1, GLRA3, SLC5A12, AK5, CADM3, RAB37, KCND2, C9orf153, PTPRM,
PLPP3, DGKG, SH3RF2, FRZB, IFFO1, SYT1, NTS, MASP2, RGS11, RGN, GASK1A, SCN3B, TMEM130, RPP38-DT, COL4A6, DDO, ARHGEF33, GOLGA8IP, CHGB, DISP2, CRYBB1, PITX3, CTNNA2, TXK, SIGLEC10,
MSH4, RUNX3, SPARCL1, SLAMF6, LTB, KISS1R, GNAO1, PIK3C2B, ALOX12, MMP25, ACP3, HHAT, SLC12A3, PAG1, COL20A1, KLHL29, RNF112, CCDC40, FAM171B, MPZL2, JAM2, VSNL1, CAMK2N2, SOHLH1, EVPL,
TM4SF1, NPAS2, SLFNL1, CSDC2, PLXNA4, ACTN3, PCDHGA7, PCDHA3, SSTR3, S100A10, LRRC25, LGALS4, MFNG, LOXL4, PCYT1B, LYPD5, HBB, MASP1, DDIT4, TEX14, PLCL2, CAMK1D, GOLGA7B, PBX1, SHC4,
TMEM132A, UPB1, APC2, ARHGAP40, ENAH, LYNX1, GPR173, OR13A1, SLAIN1, C2orf81, CARD18, DMKN, NECTIN4, DDX4, IL6R, KANK3, FPR3, PRAP1, CFB, GSTM5, HKDC1, FSTL4, MT1G, CKAP4, SYNM,
LOC100134368, ABCB5, ARX, RORA, MMP2, RRN3P2, SLC6A2, PTPRZ1, GHR, PLA2G2D, ZNF541, MYCT1, KLF2, MORN3, BCL2A1, ZMYND15, NLGN4X, CHST7, ADAMTSL3, ZSWIM5, CLEC4D, CIMIP2C, HSPB7, HAP1, PHOSPHO1,
TTC9B, SLC9A9, KRT73, TAFA5, DCAF8L1, UGT1A10, PKD1L3, POU2F2, ESRP1, COL7A1, VAMP5, ALDH8A1, EPS8, ZNF648, CTSO, ARTN, SLC2A10, ESRP2, TANC1, GRIA2, MIA, RGPD8, TGM5, CKMT2, CNGA4,
TEX13B, KCNE1, ACOXL, MS4A2, TSPYL3, C8G, AQP11, TSPAN7, SLAMF7, GNA15, ATP8B1, DDTL, RSPH6A, EYA4, TNFSF10, BMP2, PRKCG, SGCE, MTUS2, LARGE1, MYCBPAP, PNLDC1, TDO2, SLC5A10, SLFN13,
PEX11A, GSDMA, RNF135, SLC25A18, FBXO16, H3C6, EVI2B, CPZ, CDHR3, OAZ3, BOLL, PLB1, ITGAM, CD4, GRAMD1B, CDH1, GCK, NDST4, DUOXA1, FNDC7, XCL1, HPD, GRM8, SLC38A3, GPR20,
EPB42, GRIK5, CBLIF, TP53INP1, YWHAH-AS1, RIC3, HES2, PAPPA2, ACTA1, CTLA4, PDZK1, OR1F2P, RPA4, SIGLEC14, PKHD1L1, OTOP2, RAPGEF4, CCN6, FAM194C, FARP1, GBX2, USP18, CALB1, PGM5, TNFRSF10C,
ILF2, MICAL2, STRA6, MT1X, CDK14, TRIM29, BCL6, AKAP3, CACNB3, VCAN, TG, TNFRSF9, LAMC3, RIMBP2, ATP2B3, LIMS2, CDH7, TFAP2C, ADA2, PLS3, HLF, CLDN16, TFAP2E, IFIT3, GRIA3,
MYH11, ARHGAP32, THSD1, ERMN, DUOX1, CLCA2, NTN5, SUSD4, ABHD1, KCNE4, PSD3, JAML, CTRC, ITGA2, SHOC1, AMN, OR51E2, MOBP, GSG1L, XAGE5, DNAI2, SYNPO2, GARIN2, SLC60A1, LRRN4CL,
ZBTB7C, SRL, FZD9, H1-0, SVIL, CCNI2, RPL13AP17, RPL13AP20, NFAM1, PCDHGA8, OMP, LHX1, FCGBP, DACH1, EGFL7, CTHRC1, N4BP2L1, CYP3A5, PSCA, GZMM, MYL9, NPW, PSORS1C1, TMOD4, H1-4,
ZG16B, RNASE6, INHBE, SIGLEC6, ANKRD33, APOC2, ABCC11, HPGDS, LGI4, MUC20, CLCNKA, ZNF404, ANKRD37, SAMD3, PLAAT4, TREM1, SPTBN5, LEFTY2, DPYSL4, TAS1R1, PNPLA1, SLC41A2, GPD1, GJC3, YBX2,
ABCB11, DHRS9, EPHA2, CXCL10, TMEFF1, FBN1, DCN, IL32, ITGA6, ATP8B4, NKX3-2, DLGAP3, IFIT2, CRB2, KLHL25, RNF125, TEKT5, LINC02860, ZNF385D, GIMAP6, C19orf18, DEPP1, CD69, CREB3L3, LBH
